Gene set: AD-26-SL71_10uM
Species: Homo sapiens
Database: Harmonizome dataset NIBR DRUG-seq U2OS MoA Box Gene Expression Profiles
Description: Dose=10uM, 6-(2,2-Diphenylethylamino)-9-[(2r,3r,4s,5s)-5-(Ethylcarbamoyl)-3,4-Dihydroxy-Oxolan-2-Yl]-N-[2-[(1-Pyridin-2-Ylpiperidin-4-Yl)carbamoylamino]ethyl]purine-2-Carboxamide, Adenosine A2A Agonists targeting ADORA2A (Novartis, 9833519)
Link: https://pubchem.ncbi.nlm.nih.gov/compound/9833519
Set type: drug perturbation
Association: gene-drug perturbation associations by differential expression of gene following drug perturbation
Measurement: gene expression by RNA-seq

Increased expression (17):
- MT2A (metallothionein 2A)
- FAU (FAU ubiquitin like and ribosomal protein S30 fusion)
- PSMB3 (proteasome 20S subunit beta 3)
- PSMA7 (proteasome 20S subunit alpha 7)
- C11orf24 (chromosome 11 open reading frame 24)
- YWHAB (tyrosine 3-monooxygenase/tryptophan 5-monooxygenase activation protein beta)
- NDUFB11 (NADH:ubiquinone oxidoreductase subunit B11)
- UBC (ubiquitin C)
- UPP1 (uridine phosphorylase 1)
- NNMT (nicotinamide N-methyltransferase)
- MT1E (metallothionein 1E)
- TOMM5 (translocase of outer mitochondrial membrane 5)
- PSMB6 (proteasome 20S subunit beta 6)
- BLVRB (biliverdin reductase B)
- COX6A1 (cytochrome c oxidase subunit 6A1)
- CCDC85B (coiled-coil domain containing 85B)
- POLR2G (RNA polymerase II subunit G)

Decreased expression (7):
- GRN (granulin precursor)
- FDXR (ferredoxin reductase)
- LOXL4 (lysyl oxidase like 4)
- GSN (gelsolin)
- SPARC (secreted protein acidic and cysteine rich)
- CLU (clusterin)
- WNT11 (Wnt family member 11)
